# TIMM8B

Organism: Homo sapiens
Source: CM4AI KOLF21J CRISPRi Gene Perturbation Atlas, Harmonizome

Up-regulated genes (267):
ABCE1, ABCG5, ADAMTSL2, ADH6, ADPRH, ADRA1B, AGAP2, AKR7A3, ALLC, AMELX, ANGPT4, ANGPTL7, ANKRD26, ANKRD34A, APLN, APOLTP, ARSG, ASMT, ATOH8, B3GALT2, BDKRB2, BIRC3, BSX, BTBD6, BTG1,
BZW1, C19orf84, C1orf141, C1orf146, C20orf204, C7orf57, CA11, CALCA, CALD1, CCN3, CCND2, CCR10, CD160, CD27, CDC20B, CDK20, CELF3, CFAP157, CFAP299, CFAP52, CHAC2, CIB4, CISH, CLDN16, CLEC5A,
CLIC2, CMKLR2, CMPK2, CMYA5, CNDP1, CNTFR, CORO1A, COX8C, CRYGA, CSAG3, CTSE, CWH43, CYP4A22, DCTN4, DDX59, DEDD, DES, DHRS7B, DLX4, DMP1, DNAH8, ECE2, EFCAB12, EIF4EBP2, ELP3,
ENTPD6, ERAS, ERLIN1, ETV7, EVC2, FAM169A, FAM24B, FAM43B, FAM91A1, FCN3, FLI1, FNDC8, GBX1, GCNT3, GCSAM, GDF5, GDNF, GET4, GJB2, GLOD5, GLRX, GNRHR, GPD1, GPR26, GPR83,
GSG1, GSTA1, GSTT2, GSTT2B, H3-5, HCN4, HES3, HES5, HLA-G, HLF, HMGCS1, HPGD, IDH2, IFT70B, IL2RB, IRAG2, IRX3, ISL1, ITGA9, ITPKA, KCNA7, KCNAB1, KCNQ1, KDM4A, KIAA1586,
KRABD1, LEP, LGALS14, LGALS7B, LMOD2, LRRC10B, LRRC56, LRRC57, LRRTM3, LYAR, LYNX1, MASP2, METTL23, MID2, MMP10, MROH9, MSMP, MUCL3, MYBL1, MYO1A, MYO1G, NAGPA, NAPRT, NIPAL4, NOTO,
OR10G6, OR1B1, OR2J3, OR52A5, OSGIN1, OXGR1, PANO1, PCDHA8, PCDHB1, PCDHB11, PCDHB4, PCDHGA8, PCDHGB1, PGR, PHOSPHO2-KLHL23, PLA2G5, PLAAT4, PLB1, PLEKHN1, POTEI, PPP3CA, PRDM16, PRDM6, PRSS41, PTH2R,
PTPN7, RAB5C, RACK1, RAD23A, RAMP3, RASL10A, RASSF5, RBM34, RGS22, RHOC, RHOXF2, RITA1, RLIM, RNF17, RNF227, S1PR1, SCIN, SCRT2, SERPINA10, SERTM1, SH2D6, SHCBP1L, SHISAL1, SLAMF8, SLC13A5,
SLC15A5, SLC16A6, SLC22A1, SLC22A6, SLC39A9, SLC52A1, SLC6A20, SLCO2A1, SLCO4A1, SMIM43, SOX13, SOX2, SPAG8, SPMIP11, SPRY1, ST8SIA4, STEAP4, SULT1A3, TAS2R19, TAS2R46, TBATA, TBC1D28, TBX1, TEKT5, TENT5C,
TEX52, THRSP, THTPA, TLE6, TLR2, TLR6, TMC2, TMEM238L, TMPRSS11F, TNC, TNFRSF18, TNFRSF9, TOMM40L, TRPM5, TRRAP, TSPAN16, TSPAN19, TTC27, UNC93A, UPK3B, USH1C, USP26, VIT, VTCN1, WDR18,
WDR64, WTAP, XPO5, YIPF7, ZAP70, ZBTB41, ZC2HC1C, ZC3HAV1, ZFP28, ZFP57, ZMYND10, ZMYND15, ZNF224, ZNF280B, ZNF441, ZNF503, ZNF98
